# CPC020 MCF7 6H-BRD-A48631911-10.0

Organism: Homo sapiens
Source: Enrichr library LINCS L1000 Chem Pert
Set type: genes differentially expressed after treatment with a drug or compound
Resource: https://clue.io/

Up-regulated or higher (27):
- ABHD2 (abhydrolase domain containing 2, acylglycerol lipase)
- ACOX1 (acyl-CoA oxidase 1)
- ADA (adenosine deaminase)
- ADAM28 (ADAM metallopeptidase domain 28)
- ADAMTS13 (ADAM metallopeptidase with thrombospondin type 1 motif 13)
- ARHGAP28 (Rho GTPase activating protein 28)
- CA12 (carbonic anhydrase 12)
- CDC20 (cell division cycle 20)
- CEP76 (centrosomal protein 76)
- CHRDL1 (chordin like 1)
- CPNE6 (copine 6)
- CPOX (coproporphyrinogen oxidase)
- DICER1 (dicer 1, ribonuclease III)
- ETF1 (eukaryotic translation termination factor 1)
- FERMT2 (FERM domain containing kindlin 2)
- FN1 (fibronectin 1)
- FXYD5 (FXYD domain containing ion transport regulator 5)
- GINS3 (GINS complex subunit 3)
- IGHM (immunoglobulin heavy constant mu)
- IMPDH1 (inosine monophosphate dehydrogenase 1)
- LHX1 (LIM homeobox 1)
- MUC1 (mucin 1, cell surface associated)
- NALF2 (NALCN channel auxiliary factor 2)
- NAXD (NAD(P)HX dehydratase)
- NOTCH1 (notch receptor 1)
- TAF1A (TATA-box binding protein associated factor, RNA polymerase I subunit A)
- UBR7 (ubiquitin protein ligase E3 component n-recognin 7)

Down-regulated or lower (9):
- IER3IP1 (immediate early response 3 interacting protein 1)
- ACAA1 (acetyl-CoA acyltransferase 1)
- ATP5F1D (ATP synthase F1 subunit delta)
- ADCK2 (aarF domain containing kinase 2)
- ABCC8 (ATP binding cassette subfamily C member 8)
- ACTL8 (actin like 8)
- HCG4B (HLA complex group 4B)
- FEZ2 (fasciculation and elongation protein zeta 2)
- CDK16 (cyclin dependent kinase 16)
